CRCGN009_HEPG2_24H:H02
Homo sapiens, Harmonizome dataset Carcinogenome Chemical Perturbation Carcinogenicity Signatures

hexachlorophene 20.0 um perturbation at 24 h in HEPG2 (Carcinogenome)

Set type: small molecule perturbation
Association: gene-small molecule perturbation associations by differential expression of gene following small molecule perturbation
Measurement: gene expression by L1000 assay

Increased expression (885):
CDPF1, TXNRD1, TIMP2, STX1A, ZFP36, FOSL1, INPP1, TRIB3, ABHD4, IGFBP3, GFPT1, CNPY3, ARHGEF2, TIPARP, RELB, LCN2, MTHFD2, TICAM1, RRS1, CASC3, NPC1, POLD4, AARS1, MAP7, PPARG,
DNAJB2, GFOD1, SQSTM1, GRB10, TENT4A, CDK7, SHB, CSNK1E, DDIT4, KIFBP, UBQLN2, LSR, SQOR, TRIM13, CAMTA2, MYC, IL4R, MVP, TERF2IP, CCL2, LRP10, KDM5A, NOL3, PTPN12, PSMD2,
OSGIN2, ALAS1, PRKCD, ZYX, H2BC21, CARS1, CFLAR, FOXJ3, MAPKAPK2, IGF2BP2, GOLT1B, MICALL1, LOC128125814, VAT1, IFRD1, GTPBP2, CAB39, GTF3C3, PLK3, BIRC2, NUP58, EGR1, SARS1, MBNL2, HERC6,
GPKOW, MBNL1, RAB11FIP1, RPL39L, KCMF1, GTF2E2, MAMLD1, MAGIX, ANKRD11, PTPRK, H2BC17, SMNDC1, SNX13, MMAB, NCK1, NR1H2, FUT1, PTK2, YARS1, ATF3, EIF4EBP1, CNTN5, PPP1R13B, IL2, SH3GLB1,
KHDC4, KAT6A, ANO10, TIGD6, EN1, ZBTB35, CORO1A, ATF4, PLA2G4A, ATF6, HSPBAP1, SLC25A30, IER3, CD55, KRT86, GPC1, DLGAP4, EXOC6B, IL1RAPL1, TRIB1, NDEL1, ZZZ3, ADGRG1, CNTNAP3B, GDI1,
ARID4B, SYNGR3, CCDC144A, CEBPG, RAP1GAP, RAB11FIP2, YAF2, PXDC1, MBTD1, STXBP5L, TP53BP2, KLF3, TRIM49B, STAP2, MTHFD2L, GABRP, GARS1, STX5, CLIP4, GALR1, EIF3D, MYF5, CAMTA1, PDE6C, STON1-GTF2A1L,
CLPX, JOSD1, PMM2, TBC1D15, YIPF3, FGF12, CYCS, ZNF225, GTPBP10, ZNF157, SMAD3, DMTF1, RB1CC1, CCSER2, IL11, CGRRF1, MYH9, SRC, ZNF674, MAGEB4, PRAF2, AGBL3, TESK1, TMEM156, SNAI2,
ZNF80, KIAA0408, PRR15L, RAD21L1, STX4, ZNF804A, UNC13A, MON1B, SPATA17, DUSP8, SERINC1, USP3, LARP6, TUT7, GLRA3, RGCC, PTPRF, SNX16, LAMB4, KDM6B, LHCGR, USH2A, RAB9A, KEAP1, TAS2R9,
CSGALNACT2, CDH9, GNL2, VPS50, OR7A10, EIF4A2, CRYGB, TBPL1, DRD1, PDE8A, PIK3CA, LCOR, EPS8, DDX10, ZNF343, ATP1B4, PPEF2, CDC37L1, CALML5, HPSE, IL26, TAF1D, SMIM40, IFNA5, TEX12,
KLHL4, KLHL36, TES, ULK1, CRISP2, SPSB1, TMEM184B, ABL1, ZMIZ1, IKZF1, MTFR1, PURG, SERPINB2, MCF2L2, IL17F, LOC124907012, MAGEB3, MAFF, NIBAN1, PPRC1, ZNF549, KLHL21, STK10, TXNL4B, CFAP68,
GCC1, UBXN7, ADAMTS20, TNIP1, GABRA5, ATP11B, NIT1, KCNG1, FAM13C, PPP1R15A, PLA2G2F, TGFB1I1, AP4E1, ASCC1, KCNK1, EPN2, KDM7A, MLNR, MTCH1, WIPF1, IL5, ITPRID2, GPR45, BYSL, PLEKHA1,
CYSLTR1, TFAP2A, FAM135A, ATP6V1E1, NFKB1, ADPRM, KLRC4, RFX3, RGPD8, ZXDB, TAS2R8, SORCS3, PF4V1, DCUN1D2, SPO11, KRT81, CAMSAP2, PAQR5, RALB, CYP7B1, KRTAP9-9, PPARGC1B, OR2B2, WDR33, ZNF81,
B4GALT3, FABP2, OR1E1, SOX30, MFSD6, ZFAND1, CHRNB4, QSER1, VHL, GNGT1, FEZF2, UBE2W, RPE65, IL4, PPP1R11, AIPL1, RNF24, RRP12, SPRYD7, PLA2G4C, MAP7D1, DCAF13, MGAM2, DGKE, NABP1,
RSF1, TESPA1, ZFAND5, LOC100996750, MROH9, KRT12, H2BC6, GABRA3, CNOT4, CAMK2N1, AFAP1, DNASE2B, IFNA2, HECA, KNL1, MTMR7, EFS, PSG5, PPM1E, GAN, GFM1, NDUFAF5, DENND4A, HBP1, ACOXL,
MCPH1, KYAT3, SLC38A2, FXYD5, EIF2B5, ZNF451, MARS1, ZNF682, SMURF1, PLA2R1, IL12B, MKRN3, EDDM3B, SRSF4, PARP6, DNM1L, SPACA1, MAN2A1, PDE6H, PPP2R5E, FAM131B, SBSPON, SPOCK3, TRPC5, YPEL5,
GPR85, SLC27A3, VPS16, TAS2R10, ZNF780B, PDE1C, PHKA1, CDC42EP1, CACNA1C, NFKBIB, DOCK10, GIPC1, CLEC5A, FAABTP, HSD3B2, CYP2A13, VSIG2, ZNF391, CNKSR2, ANO2, C5AR2, SLC25A31, MTERF3, RASAL2, IARS1,
HS3ST3B1, ZNF407, SUPT6H, CDK5R1, TBCC, RND3, TPH1, SPATA1, TTLL4, PRDM9, ZNF234, SSX1, DGKB, ATG2B, IMPG1, SLC20A2, TLL1, TAPT1, POU1F1, ZNF585B, B3GNT3, RAVER2, ANKS1B, COPA, HMGCR,
LIN37, PAX2, MSTN, IL3, ZMYM6, IFNA16, GP5, MINDY1, CIAO3, ZBTB33, RNF113A, REM1, SPICE1, GP6, TRIM33, TEAD3, KRTAP1-3, UFC1, GCM2, ATP8B3, ERBIN, PADI2, ZNF223, ELOA2, VPS37B,
KCTD9, KDM3A, IFT54, CASS4, CRYBA1, RGS2, NOX3, KLF9, MORC1, TMC7, N4BP3, CYP19A1, PRND, CNGA1, LRRC8B, NPHP1, OR2B6, WIPI1, PAPOLB, VPS37C, RHOG, PYGB, LRRTM2, PHF20L1, LPAR4,
ACYP2, TRAPPC6A, SLC3A2, CYTH2, DNMT3A, FBXO7, OR7E24, NUDT9, HMGA1, GHSR, RAB3GAP1, ADCY10, COLEC10, KLRC3, KLHL24, HRH4, NOL6, BTC, MAPKAPK5, POU6F1, MAP3K2, PSG2, ABHD6, IMPG2, BMP5,
TAF4B, OR3A1, PPP2R3C, RFPL1, NGFR, TLN1, RNLS, SRPK3, IL1B, CDH8, HTR2A, MTRF1L, OCM2, IQCC, HERPUD1, PHF3, P2RX3, TRIM3, INHBA, IL37, GSC2, SCN11A, HCRTR1, MSI1, FOXD1,
IFNA8, ZNF385D, CHRNB3, QPCTL, PLAAT1, FAM114A1, GABRG3, NR2C2, CYLC2, CCDC121, SORBS3, CACNG2, ADAM18, POGK, OR2J3, CEBPB, EDDM3A, ART4, ZBTB10, ACTR3, NOTCH4, DCX, UBR2, STAM2, NARS1,
OR1E2, HPCAL1, PPP2R5A, FGF5, YME1L1, PRICKLE3, DNAJC28, ZFP69B, RGL2, ARID5B, TAF13, CIRSR, CEP57, RTN2, AKAP9, NPVF, AFF4, RNFT1, RUSC2, EHF, TBP, ZNF492, NSMAF, PDE12, GRAMD2B,
TAS2R13, PPARD, SH3BGRL3, ANXA1, FAM131A, CDKL3, NCOA3, PELI1, DFFA, PEDS1, DCAF10, MAP1S, ANO1, CTNND1, BANP, ARMCX4, INVS, PCDHB11, ILRUN, DHRS3, NEUROD1, F11R, ASNS, KMT5A, UBE2Q1,
SOCS2, SYF2, ARRB2, MCCC1, PPP2R5C, LRRC41, MMP2, MYH4, GID4, CRISP1, RIPPLY3, ELF4, GADD45A, MEST, TRIM23, CFAP73, RAB27B, UBR4, PCK2, KIF24, KCNJ3, TXK, DKK1, ZNF224, ABCG1,
NMBR, ANP32D, SOX14, DYNLT1, KDM5C, EPYC, MED15, SPTLC3, MAGEC3, GABARAPL1, LGALS13, GADD45B, ZNF141, ST6GALNAC5, SLC2A4, ADGB, MNX1, FASTKD5, ZNF557, HIVEP2, CFAP43, NHERF2, AGO2, BMPR2, MMP27,
IL9, MS4A2, MARK4, LRRC1, XPOT, TIMM9, HOXA10, TRPC6, ATXN3L, RNF103, FBXO22, C2CD2L, SCRN3, UBE2H, F2RL1, KRT7, PPP1R2, KXD1, GRIK4, SPATA31C1, POMZP3, BCL2L13, CLDN4, NOP2, METTL25B,
RGPD1, SH2B3, GATA2, OSBPL2, EMSY, ITK, PCDH11X, CSNK2A2, TM6SF1, RNF103-CHMP3, HSD3B1, TIAM1, DNAJC6, LRCH3, KCNV2, OR2W1, BRWD1, LOC100996709, PPP4R4, BTG3, SPAG9, PRSS16, NOSIP, CYSLTR2, ZNF155,
BMP3, IST1, KLRF1, GRIK1, DGKA, ANKRD12, ZNF195, CSRNP2, ARFGAP3, ADAM21, TFG, PSMD7, DIAPH3, CRYGA, TEX14, ATXN7, PBOV1, LRRTM4, CDA, WDR13, STRN4, AADAC, HABP4, MAFG, ST8SIA3,
IL18R1, ERC2, THAP9, NHLH1, TANC2, BSDC1, ELOVL4, DLGAP1, DOK5, CCR3, ZNF675, NR3C1, PFDN2, OLAH, ADAMTS6, GORASP2, LINS1, CABP5, AKAP5, EPPIN, CYP4F11, ARHGAP15, TTC33, CD28, GNAT3,
GOLGB1, ZNF471, MNT, ACTR3B, SMAD4, AANAT, ZNF362, TMOD2, SLCO3A1, ARAP2, PRKAG2, MINAR1, UVRAG, SEC22A, PKD2L2, RNF17, RELA, ZNF235, RNF19A, FAM50A, CREB5, ULBP2, SSTR2, ELL2, MYH15,
RAPGEF4, RRH, MYO1D, OR11A1, HERC4, CRYBA2, LDHAL6B, ZHX2, FNBP4, ARHGAP12, ERCC5, CLCN4, TEP1, MYBL1, CYLC1, DIRAS2, CTNNAL1, KRTAP2-3, ST8SIA5, CSNK1G3, TACR3, GCNT4, TNFSF15, H2BC15, RCAN3,
DST, LRCH1, AMELX, PER1, ZNF749, SLC49A3, MGLL, MICAL2, FCHO1, NOL4, WRNIP1, NME8, ZNF23, NEUROG2, GUCY2F, ZBTB6, NR2E3, ZBTB22, HID1, FNDC3B, NHLH2, TRPM6, PTPN21, WARS1, USP53,
KIAA0513, PRPF3, LINC02854, RAB40A, MKLN1, TJAP1, PAPSS1, DOP1B, ADAM8, ARL15, ARAP3, CCDC92, NFX1, DCSTAMP, CLK3, MAPK8, KITLG, PPM1A, HNF4G, TGFB2, CTTN, VEZT, ZNF74, GDAP1L1, SLC24A3,
BCAR3, MAPK12, CLCF1, UFSP2, ZNF3, B3GALT4, ACTN4, RASSF2, EXT1, DRD3, PSAT1, TSPAN2, PHAF1, OR2J2, ITGA5, TRIM49D2, NAA11, ZMYM5, CCNB1IP1, SHMT2, YIPF4, FBN2, RPS6KA2, MAGEB1, RGPD2,
POU6F2, PLSCR3, THBD, TMEM212, TAS2R7, GNAI1, ZNF613, ABHD5, FLOT1, LYPLA1-TCEA1

Decreased expression (453):
B4GAT1, CD320, PLEKHJ1, LSM6, PARP1, POLE2, PGAM4, STMN1, BLCAP, CASP7, HMGA2, STUB1, PLK1, ISOC1, TCTN1, CCNA2, UBE2C, INTS3, IARS2, CDC20, HSD17B10, BIRC5, COG7, THAP11, AKR7A2,
ZNF274, HSPB1, MRPL12, PSRC1, NLRP2B, GTF2A2, HSPA1A, G3BP1, SLC2A6, LBR, TARBP1, PSMG1, TMEM109, TOP2A, MYBL2, PAFAH1B3, ADI1, CCNB1, ZW10, SUV39H1, FABP5, PROS1, PGM1, TLCD3A, NRIP1,
MLEC, PXMP2, AMDHD2, DECR1, TSEN2, RUVBL1, NUP85, HSD17B11, HACD3, POLR1A, POLR2I, PCCB, IDH1, PSME2, PKIG, CBR1, TUBB6, CEBPA, AKAP8, PCBD1, TFDP1, UBE3C, YKT6, TRAP1, MRPS7,
RPIA, SLC37A4, EPB41L2, SNRNP25, ITGAE, CRYZ, PCNA, GALE, ERBB2, HYOU1, PIP4K2B, DERA, LDHD, CDK1, SKIC8, LRIG1, ASF1B, NENF, SCAND1, NFIL3, CDK4, DAG1, AURKA, NT5DC2, SLC25A10,
SRSF9, NCAPG2, MSH6, LOC124907782, PAGR1, TSPAN3, MCM10, RBM14-RBM4, HMOX1, ALDOC, CCNB2, RPA3, HADH, DLGAP5, CCNF, GAA, BNIP3, FKBP3, CENPA, KANSL1, RNASE7, TSPAN4, CARHSP1, KIF11, BCL7C,
CCND3, LSM7, THOP1, EMC9, MRPL11, PIK3R4, ARL6IP1, MAT2A, SNRNP40, KIF4A, CNDP2, TXLNA, ATP5MC3, CENPX, SNTA1, MYCBP, HMMR, GYS1, RNF123, PSMB3, GPS1, TRAPPC4, NDUFS3, C2CD5, CHAF1B,
DFFB, CDCA3, UROS, WDR77, POP5, TRIP13, TBC1D10C, ISOC2, PEPD, CHMP4B, PRPSAP1, SEPHS1, NDUFA7, LYRM1, DCK, NUP62, PPP4C, MYH10, B3GNT4, POLR2L, ACP6, ECHS1, NIPSNAP1, DHX29, RBBP4,
LRPAP1, ID2, PMPCA, PRCP, SNRPF, PLA2G15, SHMT1, PEG10, PTTG1, CETN3, UQCR10, FIS1, SRSF3, SNF8, RFC5, PSME1, ICAM1, ATP5MF, XPO1, CRLF1, ANAPC15, CDC25A, ICMT, ALDH4A1, DARS2,
TMEM106C, TPM1, SNRPD3, CDKN1B, KIF14, WFS1, SCARB1, CD58, COA3, ERH, ARF5, HNRNPA2B1, HEATR1, DHRS1, SDHB, AURKB, DNAAF5, KHK, SLC25A20, AMT, TMED10, HMGB2, MAD2L1, EXOSC9, NUP107,
GLI3, PEBP1, GTF3C1, APOM, RIOX1, TARBP2, PRUNE1, EIF4A3, NUDT1, MRPL16, HDAC2, DDB2, ATP6V0B, RBKS, TMEM50A, NDUFA1, TMX1, HEBP1, ATP5MC1, TEDC2, PPIC, MDH1, POLA1, ASB13, TMCO1,
PLCB3, GCSH, FAM111A, ARHGAP19, CDKN3, RAI1, RARRES2, AGMAT, CAPN10, CASP3, POLR3K, MGST2, MRPL23, CDKN2A, QTRT1, MYOC, MSH2, SRSF2, GNAI2, PARG, GYG2, QDPR, CD70, MTHFD1, ERI2,
MRS2, USP6NL, GMPPB, MRPL19, CENPM, TMEM14A, HGH1, MRNIP, LSM12, SDHD, MRPL4, ASPM, ACAA1, AK4, GALK1, TATDN2, VKORC1, RPL26L1, TSNAXIP1, GINS2, UQCRQ, EFEMP2, PCYT2, PYCR3, UNC119B,
TTC38, GSTM5, DYNLT3, KDM1A, TMEM97, KDELR2, TCTN3, SRSF1, PALB2, FXYD1, PAXIP1, PRMT1, CNNM3, PDIA4, PHB1, SPDL1, LGALS3BP, KDM3B, UNG, CDCA8, ATP5PF, NME4, GET3, TCTN2, NDUFS6,
GATD3, COG4, DCXR, SIRT3, ZNF586, GLB1L2, SACM1L, PLS1, GID8, ALG6, PDIA6, UBE2N, DEXI, JPT1, SCCPDH, EXTL2, TK1, RWDD2B, CTSL, MZT2A, CKAP2, UBL5, BBS1, TMPO, DYNLL1,
MXRA8, SFXN1, COX6A1, CCNE1, RPP30, CTNNB1, DHFR, LSM5, HNRNPH2, UBE2M, TIMM8B, SRRD, UBE2S, ERLIN2, ENOSF1, CDK2AP2, LMAN2L, ARL6IP4, HMGN3, HMGB3, CHPT1, COX5B, PRDX4, SLC2A9, NUCKS1,
LSM4, PGRMC1, SALL2, COMMD4, GCDH, CRTAP, ARFIP2, TIMM23, MRPL39, TOMM22, SERPINF1, MSRB1, NLRX1, SDF2L1, MAGED1, TNFRSF6B, SKP1, GEMIN6, LOC112694756, FZD4, AGL, HMGCS1, DSCC1, SORL1, SERPINH1,
TRIAP1, ABT1, MCM3, ERCC6L, POLE, H2AX, DHRS4, ENDOG, RECQL4, MCUR1, PDSS1, APOBEC3C, ACP5, SLIRP, B3GNT2, ALG11, SS18L2, CREG1, CA9, ZNF443, TSNAX, CHRNB2, CCNG1, CHCHD7, SCML2,
PDF, PIGF, SLC22A5, METTL9, ZDHHC24, TOR3A, HSD17B8, COPS7B, MAP4K1, AKR7A3, CENPS-CORT, TRAPPC3, SPAG5, CYB561D2, FOXM1, CHST10, P4HA2, UBTF, ANP32A, RAB27A, DUT, HAT1, ATP1B1, ELAVL1, NPY,
CRYL1, HTD2, ISCU
